Gene list: TOP3B
Species: Homo sapiens
Database: Harmonizome dataset CM4AI KOLF21J CRISPRi Gene Perturbation Atlas
Description: topoisomerase (DNA) III beta. This gene encodes a DNA topoisomerase, an enzyme that controls and alters the topologic states of DNA during transcription. This enzyme catalyzes the transient breaking and rejoining of a single strand of DNA which allows the strands to pass through one another, thus relaxing the supercoils and altering the topology of DNA. The enzyme interacts with DNA helicase SGS1 and plays a role in DNA recombination, cellular aging and maintenance of genome stability. Low expression of this gene may be related to higher survival rates in breast cancer patients. This gene has a pseudogene on chromosome 22. Alternate splicing results in multiple transcript variants. Additional alternatively spliced transcript variants of this gene have been described, but their full-length nature is not known. [provided by RefSeq, Aug 2013] (NCBI Entrez Gene Database, 8940)
Set type: gene perturbation
Association: gene-gene perturbation associations by differential expression of gene A following perturbation of gene B
Measurement: gene expression by RNA-seq

Increased expression (273):
ZNF98, CRB1, ATG9B, RAX, MYBPC3, OR10A6, SLC25A45, SLC25A41, WT1, TMEM100, MTTP, KCNJ9, NEU4, CABP4, ADGRE3, P2RY8, KLHL35, WEE2, NTRK2, LY86, PARP3, MAP3K7CL, CDH5, ZNF492, VWA5B2,
SLC26A4, HPCAL4, MFAP4, NUGGC, TRPV3, NR4A3, BTBD16, METTL21C, SPDEF, GRM6, OR5A1, AMIGO3, R3HDML, CD34, ABRA, TMEM52B, TMEM88, GAD2, RTP3, TRPV6, NCKAP1L, B3GALT2, KCNE2, OC90, RIMBP3C,
PTGS2, CPLX3, TMC2, IGSF22, HMX3, CRYAA, TAS2R46, ISM2, SCPPPQ1, GUCY1A1, CCDC9B, SQOR, SEPTIN14, OTOF, MCHR1, CLDN16, ADGRG3, ABCC12, TMPRSS6, IFIT1B, SAG, CFAP119, NFILZ, ACKR5, TEKTL1,
C3orf85, TEX53, ZNF593OS, ACP7, OR52P1, CIBAR2, EZHIP, STPG3, DNAAF6, H2AC1, BDKRB2, XKR3, HTR3E, MYOC, CFAP45, SLC9A3, GZMM, IL5, TMEM235, ANXA13, CD48, GAPDHS, ERVFRD-1, EDAR, IRF5,
INSRR, CCR4, CLEC6A, NDP, SDR16C5, TUBA4B, LTF, PMP22, GPR83, LRRC73, ABHD15, PGA3, RGS21, TACR2, DMP1, CTSF, CEBPA, FCRLB, HTR1B, ARL13A, UBQLNL, TNR, RSPH10B2, ARR3, LCT,
OR56A1, PHACTR3, SDS, PCDHGB4, ENDOU, GAL3ST2, VWF, NTN5, ITGBL1, ABCG8, MESP1, BEAN1, DPRX, CALHM3, CHI3L2, VWA7, SLC11A1, SLC6A12, ALOXE3, AGXT2, PSKH2, GOLGA6C, KISS1, GOLGA6A, LRRC15,
AQP12B, PKHD1L1, PDZRN4, TIPE2, JAKMIP1, PCDH12, WFDC6, TRIM55, NBPF8, ANXA8, CASQ1, PLA2G2C, KLLN, NPAS4, DEFB134, POTEE, FITM1, KLHDC1, C11orf42, CYP2J2, C10orf105, ZBED6, ANXA1, GALNTL5, SLX1A,
SFTA2, HTR4, BIN2, GRAP2, CLEC18A, RTN4RL1, EPO, TSPAN19, IGIP, MOBP, FLRT3, TMIGD3, NLRC3, PRTN3, OR13A1, PRSS55, IL12A, SLC24A5, SLN, NMBR, IFI16, NUTM2D, ABCA10, SEZ6, RIPK4,
CHCHD5, DLD, TTLL13, MXRA5, OTUB2, SNAP47, SUPT20H, SORBS1, B4GALT7, PIGW, TAOK2, FGF13, ACOX1, PHETA1, TGFBR3L, ARMC12, CD27, CHD7, GLS2, DENND10, GDAP1, PICK1, AMIGO2, PIGC, FADS3,
TRAPPC6A, MPRIP, TENT5D, BIK, FYB2, PROM2, TMPRSS11E, CRHR2, NRBP2, CFAP221, MYPOP, CENPE, TMEM80, CD46, SYF2, RAPGEF6, PSD3, JAZF1, PARL, EEPD1, TOMM5, PARD6G, DPAGT1, PARP10, GABRG2,
KIFC3, INHBC, ZNF18, SLC29A1, EMP3, SETD3, SELENOO, ZBTB40, PTP4A2, TRIM66, CD2BP2, ZXDC, CCNE2, TMCO6, NEK1, SCCPDH, MTM1, MARK3, YTHDF2, STAT3, ZNF653, UBE2Z, JMJD4

Decreased expression (113):
- NELL1 (neural EGFL like 1)
- CXCL14 (C-X-C motif chemokine ligand 14)
- AXDND1 (axonemal dynein light chain domain containing 1)
- S100Z (S100 calcium binding protein Z)
- GABRB2 (gamma-aminobutyric acid type A receptor subunit beta2)
- NLRC4 (NLR family CARD domain containing 4)
- ARHGDIG (Rho GDP dissociation inhibitor gamma)
- DIABLO (diablo IAP-binding mitochondrial protein)
- CCDC63 (coiled-coil domain containing 63)
- MUC5B (mucin 5B, oligomeric mucus/gel-forming)
- RCSD1 (RCSD domain containing 1)
- GLIS2 (GLIS family zinc finger 2)
- ZNF804A (zinc finger protein 804A)
- SCIN (scinderin)
- ZEB2 (zinc finger E-box binding homeobox 2)
- SH2D4B (SH2 domain containing 4B)
- GPR150 (G protein-coupled receptor 150)
- LDB3 (LIM domain binding 3)
- TMOD1 (tropomodulin 1)
- MINAR1 (membrane integral NOTCH2 associated receptor 1)
- PABIR3 (PABIR family member 3)
- CHRNA6 (cholinergic receptor nicotinic alpha 6 subunit)
- GGTA1 (glycoprotein alpha-galactosyltransferase 1 (inactive))
- CCER2 (coiled-coil glutamate rich protein 2)
- RHCE (Rh blood group CcEe antigens)
- KLK6 (kallikrein related peptidase 6)
- TLR2 (toll like receptor 2)
- NLRP14 (NLR family pyrin domain containing 14)
- BLNK (B cell linker)
- DCAF8 (DDB1 and CUL4 associated factor 8)
- STK11IP (serine/threonine kinase 11 interacting protein)
- WDR72 (WD repeat domain 72)
- MED9 (mediator complex subunit 9)
- VIRMA (vir like m6A methyltransferase associated)
- BLMH (bleomycin hydrolase)
- CYB561D2 (cytochrome b561 family member D2)
- TTI1 (TELO2 interacting protein 1)
- COX15 (cytochrome c oxidase assembly factor COX15)
- ZBTB45 (zinc finger and BTB domain containing 45)
- HEATR5A (HEAT repeat containing 5A)
- LYPD6B (LY6/PLAUR domain containing 6B)
- GDA (guanine deaminase)
- TNFRSF13C (TNF receptor superfamily member 13C)
- TP73 (tumor protein p73)
- IL11RA (interleukin 11 receptor subunit alpha)
- KIDINS220 (kinase D interacting substrate 220)
- PM20D1 (peptidase M20 domain containing 1)
- TMEM102 (transmembrane protein 102)
- ZNF816 (zinc finger protein 816)
- FTCD (formimidoyltransferase cyclodeaminase)
- ZBTB9 (zinc finger and BTB domain containing 9)
- VAPB (VAMP associated protein B and C)
- SLC25A29 (solute carrier family 25 member 29)
- PLAG1 (PLAG1 zinc finger)
- CENPA (centromere protein A)
- ZNF557 (zinc finger protein 557)
- RNF214 (ring finger protein 214)
- B9D2 (B9 domain containing 2)
- UPF2 (UPF2 regulator of nonsense mediated mRNA decay)
- REEP1 (receptor accessory protein 1)
- ELMOD1 (ELMO domain containing 1)
- GDF5 (growth differentiation factor 5)
- NPIPB2 (nuclear pore complex interacting protein family member B2)
- PDE2A (phosphodiesterase 2A)
- CCNT2 (cyclin T2)
- DNAJA1 (DnaJ heat shock protein family (Hsp40) member A1)
- LAMA2 (laminin subunit alpha 2)
- PALM2AKAP2 (PALM2 and AKAP2 fusion)
- PSMA1 (proteasome 20S subunit alpha 1)
- MRPL37 (mitochondrial ribosomal protein L37)
- XKR5 (XK related 5)
- PRKG2 (protein kinase cGMP-dependent 2)
- C2orf42 (chromosome 2 open reading frame 42)
- SKA3 (spindle and kinetochore associated complex subunit 3)
- EFHB (EF-hand domain family member B)
- WBP1L (WW domain binding protein 1 like)
- TXNDC11 (thioredoxin domain containing 11)
- CBX7 (chromobox 7)
- SLC60A1 (solute carrier family 60 member 1)
- DYNLT5 (dynein light chain Tctex-type family member 5)
- WASHC3 (WASH complex subunit 3)
- RANGAP1 (Ran GTPase activating protein 1)
- AMACR (alpha-methylacyl-CoA racemase)
- CCDC71L (coiled-coil domain containing 71 like)
- XRCC6 (X-ray repair cross complementing 6)
- CLTCL1 (clathrin heavy chain like 1)
- FSIP1 (fibrous sheath interacting protein 1)
- TPRG1 (tumor protein p63 regulated 1)
- DHRS7B (dehydrogenase/reductase 7B)
- CCDC192 (coiled-coil domain containing 192)
- BAG6 (BAG cochaperone 6)
- SEC22A (SEC22 homolog A, vesicle trafficking protein)
- TMEM179B (transmembrane protein 179B)
- MRTFB (myocardin related transcription factor B)
- RAD51B (RAD51 paralog B)
- EMC10 (ER membrane protein complex subunit 10)
- GPR75-ASB3 (GPR75-ASB3 readthrough)
- SH3RF2 (SH3 domain containing ring finger 2)
- H3C11 (H3 clustered histone 11)
- OTOG (otogelin)
- GLYR1 (glyoxylate reductase 1 homolog)
- OSTF1 (osteoclast stimulating factor 1)
- GPD2 (glycerol-3-phosphate dehydrogenase 2)
- ASPM (assembly factor for spindle microtubules)
- GALNT8 (polypeptide N-acetylgalactosaminyltransferase 8)
- PYCR1 (pyrroline-5-carboxylate reductase 1)
- TIMM9 (translocase of inner mitochondrial membrane 9)
- MOB1B (MOB kinase activator 1B)
- CC2D2B (coiled-coil and C2 domain containing 2B)
- DNAAF3 (dynein axonemal assembly factor 3)
- H2AC4 (H2A clustered histone 4)
- CHRAC1 (chromatin accessibility complex subunit 1)
- MANEAL (mannosidase endo-alpha like)
